Gene set: CPC006 SW620 6H-chaetocin-0.08
Species: Homo sapiens
Database: Enrichr library LINCS L1000 Chem Pert
Set type: genes differentially expressed after treatment with a drug or compound
Resource: https://clue.io/

Up-regulated or higher (130):
A4GALT, ABCC6, ABCF1, ABR, ADRA1A, AKAP8L, AKR1C3, ALDH18A1, ANGPT2, AP1M2, APAF1, APMAP, APOE, APOOL, AQP1, ARSD, ASB4, ASXL2, ATG4B, ATP2A3, ATXN2L, AURKA, BATF, BSPRY, CAPZA2,
CDC16, CDC45, CDK10, CEP57, CERS4, CFLAR, CGGBP1, CHEK1, CIB2, CNOT3, CNOT8, COG5, COG7, COL11A2, COPS8, COPZ1, CUL5, CYLD, DDX28, DICER1, DOCK2, DOCK6, DPF2, DSG2, DUSP3,
DUSP6, DVL1, ECEL1, ECH1, ELMO2, EPM2A, ERAP1, ESR1, FAM131B, FNBP1, FSHB, GLO1, H4C4, HLA-DRA, HNRNPA3, HS2ST1, HSP90B1, HUNK, HUS1, IDH3G, IFI44L, IFT81, IL15, IL16, IL6ST,
INHBE, ITCH, KCND3, KHSRP, KIAA0319, KRIT1, MAGOHB, MAP1A, MELK, MLN, MTCL1, NHLRC2, NOP16, NPEPL1, NREP, NTRK2, OPRM1, PDGFRA, PFDN6, PHGDH, PIN1, PKLR, PON1, PPP2R5D, PRPF18,
PTK2B, PTMA, PTN, RAI14, REEP4, RHAG, RPA1, RREB1, SASH3, SOX11, TBC1D1, TCP10L3, TEAD3, TICAM1, TRAPPC11, UTP14A, WASF3, WNT7A, WSB2, XK, ZMIZ1, ZNF329, ZNF586, ZNF787, ZNF79,
ZNHIT2, ZNHIT3, ZNHIT6, ZWILCH, ZWINT

Down-regulated or lower (105):
ABHD2, ACO2, ADAM23, ADAP2, ADCK2, AKR1C1, AMACR, ANAPC5, AOAH, APBA1, APBB2, AREG, ARF1, ARHGAP35, ARHGDIA, ARHGEF6, ARID1A, ARID4A, ASMT, ASPH, ATF7IP, ATP2A3, ATP5PD, ATP6V0E1, ATRX,
ATXN7L1, BAHCC1, BBS7, BCAT2, BHLHE40, BNIP3L, BRD4, CABP5, CALHM2, CALY, CAPNS1, CAPRIN1, CASKIN2, CASP10, CBFA2T2, CD164, CD33, CD4, CDC14B, CDH17, CDKN2D, CEACAM5, CEP97, CHCHD7, CHIC2,
CHRNG, CNPY2, CNTNAP1, COPB2, CRB1, CREM, CSNK2A1, CSRP1, CTNND1, CTTN, CYP2A7P1, DCAF8, DDX52, DHRS12, DOP1A, DPYSL4, DTNB, DVL2, DYNC1LI2, EYA2, FAT1, FBXO11, GATA3, GFPT1, GM2A,
GNAI3, GNG5, GP2, GTF3C5, HMOX2, IGFBP1, ITGA8, JADE2, JPT2, MCOLN1, NOSIP, NPR2, NRF1, NTRK2, NUS1P3, PPP4C, PSMD10, PTPN6, RASA1, RECK, SMNDC1, SPAG7, STAT3, STK25, TGFB1,
TMEM97, USP14, UTP25, ZNF821, ZNF83
